Organism: Homo sapiens
Source: Harmonizome dataset Carcinogenome Chemical Perturbation Carcinogenicity Signatures
Set type: small molecule perturbation
Association: gene-small molecule perturbation associations by differential expression of gene following small molecule perturbation
Measurement: gene expression by L1000 assay

Increased expression (25):
CIAO3, LCN2, GPATCH8, INPP4B, ADRB2, P4HTM, ST3GAL5, SSBP2, CHN1, ABCC5, IKBKE, DYNLT3, TREM1, AMDHD2, RFNG, CHEK2, DIPK1A, SRC, NSDHL, HLA-DRA, ACP6, USP39, GSTZ1, PLIN3, VAMP5

Decreased expression (19):
- ADI1 (acireductone dioxygenase 1)
- THAP11 (THAP domain containing 11)
- GNAS (GNAS complex locus)
- B4GAT1 (beta-1,4-glucuronyltransferase 1)
- ST6GALNAC2 (ST6 N-acetylgalactosaminide alpha-2,6-sialyltransferase 2)
- IARS2 (isoleucyl-tRNA synthetase 2, mitochondrial)
- CDKN1B (cyclin dependent kinase inhibitor 1B)
- GDF15 (growth differentiation factor 15)
- SLC7A5 (solute carrier family 7 member 5)
- CCNB2 (cyclin B2)
- FGFR4 (fibroblast growth factor receptor 4)
- AZGP1 (alpha-2-glycoprotein 1, zinc-binding)
- ALDH7A1 (aldehyde dehydrogenase 7 family member A1)
- HMGCS1 (3-hydroxy-3-methylglutaryl-CoA synthase 1)
- FKBP1B (FKBP prolyl isomerase 1B)
- LAMP5 (lysosome associated membrane protein 5)
- PCNA (proliferating cell nuclear antigen)
- SUCO (SUN domain containing ossification factor)
- MATCAP2 (microtubule associated tyrosine carboxypeptidase 2)

Gene list: CRCGN013_HEPG2_24H:J15
DMSO perturbation at 24 h in HEPG2 (Carcinogenome)
